PRKDC knockdown 96h PC3
Homo sapiens, Enrichr library L1000 Kinase and GPCR Perturbations

Set type: genes differentially expressed after knockdown, knockout, mutation or overexpression of the named gene
Resource: https://clue.io/

Up-regulated or higher (300):
ABCD4, ABL2, ACR, ACTG1, ADAM18, ADAM7, AGFG2, AGRP, AIMP1, AKAP17A, ALX3, AMELY, AP5Z1, APAF1, APBA3, ARID5B, ARMCX4, ARPP21, ATG12, B3GALT1, BAIAP2L2, BBS9, BTBD7, BTN1A1, C1orf50,
CACNA1I, CACNG3, CBL, CCIN, CCT8L2, CD40LG, CDIP1, CDX4, CELF1, CFAP410, CGGBP1, CHAT, CHRNB3, CHRNB4, CINP, CLEC4M, CLN8, CRCP, CRYBG2, CRYGB, CTIF, CYP19A1, DAGLA, DGCR6L, DIAPH2-AS1,
DKFZP434C153, DLGAP4, DMRT1, DND1, DOP1B, DRD1, DRD2, DRICH1, DUS4L, DUSP22, EMX1, ENTREP2, EPB41L4A, EPB41L5, EPM2A, EPO, ERICH1, ESRRB, F2RL2, FAM66D, FAM76A, FBXL18, FGF18, FLJ11710, FLJ20712,
FMO6P, FOXH1, FOXK2, FOXN2, GABRQ, GBX1, GCC1, GCKR, GCNT4, GDAP1, GDF11, GGTLC2, GON4L, GPATCH2L, GPATCH4, GPR12, GPR31, GRIN1, GRIP1, HCN4, HESX1, HINFP, HNF4G, HOXA2, HOXC5,
HPS1, HRH3, HRH4, IFNA10, IFNA2, IKZF2, IL10, IL23A, IL5RA, ILRUN, INE1, INHBC, INKA2, INSL6, ITPK1, KCNJ9, KDM5A, KIAA1654, KIF25, KIF25-AS1, KLHL1, KLHL4, KRT35, KRT37, KRTAP2-4,
LIMK1, LINC00574, LINC00837, LINC01711, LINC02249, LLPH, LOC100129648, LOC100287483, LOC100506571, LOC100507164, LOC145678, LOC441204, LOC644450, LOC647070, LPAR4, LRCH1, LRIG2, MAGEB4, MAML3, MAP2K5, MAP2K7, MAPK4, MBNL3, MEF2A, MGC4859,
MINDY2, MIP, MLLT10, MOGAT2, MTMR10, MTRF1, MUC3A, MYO5A, MYO7B, NCDN, NDUFAF5, NEU2, NGDN, NOP14-AS1, NOP16, NPVF, NR2C2, NR5A1, NSUN7, NUDT7, NYX, OCLM, OLAH, OR2J2, OR3A1,
OR7A10, OR7A17, OR7C2, OR7E19P, OR7E24, OTOF, OTUD4, P2RX2, PAX3, PCDHGA11, PDE1B, PDPN, PDYN, PEX26, PHLPP2, PKDREJ, PLA2G2E, PLAAT2, PLEKHM1, PLSCR2, PMCHL1, PMFBP1, POLR2J4, PPARA, PPIP5K1,
PPP4R2, PRAMEF12, PRDM11, PRDM14, PRDM5, PRKACG, PROZ, PSG1, PSG11, PSG2, PSORS1C1, PTGDR2, PVT1, RAB40A, RAD52, RAP1GAP, RARS2, RASGRP2, RGS14, RIN3, RNF17, RPA4, RPAP2, RPS28, RPS2P45,
RPS3A, RREB1, RUBCN, S1PR2, SAA3P, SCAND2P, SCAPER, SH2D3A, SH2D3C, SHFL, SHOX, SIRT5, SLC19A4P, SLC22A14, SLC24A2, SLC25A30, SLC25A6, SLC49A3, SLCO1A2, SMIM2, SNAPC3, SNAPC5, SNHG20, SP100, SPACA1,
SPIN2A, SPPL2B, SPTLC3, STAMBP, SYT12, TAS2R4, TBX4, TCF3, TEC, TEX11, TEX15, TEX41, THTPA, TMEM143, TMEM242, TMEM8B, TNIP2, TNR, TRIM10, TRIM15, TRIM46, TRPC5, TRPV5, UBXN1, UCP1,
UROS, USP22, USP29, VAC14, VPS33A, VPS4A, VPS53, VWA7, WDTC1, WSCD2, WWP2, YTHDC1, ZBTB3, ZBTB40, ZMIZ2, ZNF154, ZNF208, ZNF221, ZNF408, ZNF44, ZNF506, ZNF609, ZNF839, ZPR1P1, ZXDB

Down-regulated or lower (299):
AAAS, ABCC8, ACLY, ACSBG2, ADAMTS8, ADCY10, ADCYAP1, ADGB, ADRB1, AKAP5, AKAP7, ALDOA, ANK1, ANKRD53, ANP32CP, AOAH, APOL5, AQP7, ARHGEF4, ASCL2, ATP5F1B, ATXN7L1, AVPR2, BAG3, BMP15,
BMP8A, BMPR1B, BRCA2, BTG4, C10orf95, C11orf16, CAPN11, CASP10, CBARP, CCAR2, CCDC134, CCR3, CDC25C, CDK2, CFAP43, CFAP46, CHEK2, CLUL1, CMA1, CMKLR1, CPNE3, CPNE7, CROCC, CRYGC, CUL3,
CWF19L1, CYP2F1, DAB1, DAO, DELEC1, DENND6B, DGCR11, DHFR, DLEC1, DLGAP2, DNAI1, DNAI2, DNAI7, DRC3, DRG2, DTNB, DUOX1, DUSP13B, E2F2, EFNB3, ERC2-IT1, EWSR1, FAM13C, FAM3C, FFAR3,
FLT1, G6PC3, GABRA3, GABRG3, GADD45G, GFRA3, GHSR, GIPR, GJA8, GOLGA8G, GOLIM4, GP5, GPLD1, GPR135, GPR137, GPR162, GPR4, GRIN2D, GRM1, GRM7, GSTT4, H4C13, H4C6, HACL2, HAUS5,
HCRTR1, HEYL, HLA-DRB4, HMGB1, HNRNPA2B1, HNRNPD, HS3ST3B1, HSD17B10, HTATSF1, IFNA6, IGHG1, IL16, IL21, INPP5B, IPO9, ITGB1, KATNB1, KAZALD1, KCNA2, KCNAB3, KCNC4, KCNH6, KIF20B, KIF24, KIFC3,
KIR2DL3, KIR2DS2, KIR3DL1, KIR3DS1, KIR3DX1, L2HGDH, LAMA1, LAMA4, LAMB4, LBX1, LDB3, LILRA5, LIMD1, LIMS3, LMAN1L, LMO1, LOC100131298, LOC100505870, LOC1720, LOC51145, LTB4R, LUZP2, MAGEC3, MAGI1, MAP3K12,
MAPRE3, MCMBP, MECOM, MED25, MFAP3, MIA2, MLL4, MLLT1, MMP16, MOS, MTHFR, MTNR1A, MUSK, MVK, MYCBP, MYL3, MYLK3, NASP, NCBP1, NCR1, NECTIN1, NEMP1, NEU3, NF1, NFATC4,
NIF3L1, NOVA2, NPAS3, NPY2R, NR2F6, NRG2, NRP1, NTN1, NUP85, OGFOD2, OPRM1, OR1A1, OR2B6, OR2W1, OR3A2, PAQR5, PAX9, PCDHA2, PCDHB8, PEPD, PEX3, PHTF1, PKLR, PLK4, PLXDC1,
PNMA3, PPARG, PPP1R37, PPP5C, PREX2, PRKAA1, PRKAA2, PRKG2, PRODH2, PRPF31, PRSS50, PTPRB, PTPRJ, PTPRN, PTTG2, PYGO1, RAB8A, RAN, RAX, RBMY2FP, RBPJL, REEP2, RGR, RIBC2, RITA1,
ROBO4, RPGR, RPL3, RPL3L, RPS2, RS1, RSPH14, RTEL1, SEC23IP, SEMA3D, SEMA6C, SFT2D2, SIGLEC7, SLC18A1, SLC34A1, SLC61A1, SLC66A1, SLIT3, SMG7-AS1, SMOX, SMPDL3B, SOCS3, SOX14, SP3P, SPEF1,
SPINT3, SRGAP3, SRSF3, ST7, SYNPO2L, TAF6L, TBL1Y, TCAP, TEF, TEX13B, TIMM17B, TLR8, TMC7, TMCO1, TMEM109, TMEM94, TMPO, TNP2, TOM1, TOP3A, TPI1, TREH, TRIM62, TROAP, TRPV6,
TSEN34, TSPY1, TTC22, TTTY14, TUBA3C, TUBB7P, TUBGCP2, TUBGCP5, UBE4A, UCP3, VWA8, WASHC5, WDR4, WEE1, XRCC3, YIF1B, YTHDC2, ZBBX, ZIC4, ZMYND10, ZNF16, ZNF324B, ZNF343, ZNF41
